# TLR10

Organism: Homo sapiens
Source: Harmonizome dataset LINCS L1000 CMAP CRISPR Knockout Consensus Signatures
Set type: gene perturbation
Association: gene-gene associations by differential expression of gene A following perturbation of gene B
Measurement: gene expression by L1000 assay

toll-like receptor 10. The protein encoded by this gene is a member of the Toll-like receptor (TLR) family which plays a fundamental role in pathogen recognition and activation of innate immunity. TLRs are highly conserved from Drosophila to humans and share structural and functional similarities. They recognize pathogen-associated molecular patterns (PAMPs) that are expressed on infectious agents, and mediate the production of cytokines necessary for the development of effective immunity. The various TLRs exhibit different patterns of expression. This gene is most highly expressed in lymphoid tissues such as spleen, lymph node, thymus, and tonsil. Multiple alternatively spliced transcript variants which encode different protein isoforms have been found for this gene. [provided by RefSeq, Aug 2010] (NCBI Entrez Gene Database, 81793)

Increased expression (249):
SFRP1, DNAJA3, PUF60, CA2, XIC, MT1H, MT2A, CD40, GBP1, PLAT, ENTPD1, CALML5, MT1HL1, MT1X, MT1G, JMJD6, RGS1, GPM6B, MT1F, LRIG1, ADGRL2, TYRP1, MT1E, CXCL12, CXCL10,
MAGEA3, QKI, PDZD2, PDE4B, AKR7A2, EGR3, CTNND1, SLC7A1, ANOS1, TNFSF10, CLC, TACSTD2, GATM, CX3CL1, NES, KLK8, PIK3CD, FZD6, PTGER4, MS4A3, SYNM, SRGN, RUNX3, ID4, ASAP1,
TNIK, ABLIM1, PDZK1IP1, KLK7, IRS2, ZDHHC6, ANXA3, SLC43A3, CD36, KRT7, KRT14, CTSG, MEIS2, ZNF185, JCHAIN, CSF2RB, LAPTM4B, PFKFB3, PRSS21, PDZRN3, GPR171, KRT1, BCHE, PLP1, CXCL9,
TNS1, SCRIB, TICAM1, ALOX5AP, ACTN1, PMEL, LCP1, SERPINB9, MXI1, DMD, AKT3, RNF167, OGFOD3, NFIB, NID1, NAV2, FOSL2, SMC1A, SCUBE2, BHLHE41, ITGA3, ARG1, PBX1, TLE4, PRKCA,
TKTL1, SLC4A4, PLAGL1, GPR183, GIMAP4, PRKD1, MSLN, PITX3, LY75, SLC39A14, PCGF2, CD53, AKAP11, SLC4A1, CALML3, ARID4A, UBE2E3, BCL2A1, FEZ1, MIA, MLH1, CSRP3, UBR4, PER3, LORICRIN,
GALC, CCR7, PIP4K2A, XPO7, PBX3, IDE, KCNN4, SRPX, PTPRZ1, FCGBP, MYO1C, AHCYL1, TOX, PRG2, SAMSN1, KLK5, FGFR1, NAB1, MLANA, GPRC5B, ADGRG6, MBOAT2, ANO10, ARNT2, GPD1L,
SLPI, BBOX1, PNMA2, TYR, AKR7A3, AKAP12, SELL, EDNRB, FKBP4, CD93, TIMM9, ALCAM, SLC39A4, CHD7, CXCL13, DKC1, B4GALT5, SST, MTHFD1, EGR2, IFI27, NIBAN1, FABP4, THBD, AHSP,
PACSIN2, ARMCX2, ITGB3, LY6D, RAB38, FCER1A, HK1, JAM2, ME2, HHEX, EDN3, HUWE1, HLA-DRB1, AK4, EHBP1, WWTR1, ATP1A1, DCHS1, CDH3, CYBRD1, LMO2, MTMR11, GYPC, KLK6, IRF8,
CAV2, CADM1, DSG1, RASSF2, ANKRD27, CH25H, PEG10, GPR65, OXTR, BIRC3, TMEM45A, PLEK, AQP1, IL15, RNASE3, TRAF1, MGLL, CD70, RNASE2, LYST, SEC14L1, LGALS3BP, KYAT3, GJA1, TNFSF4,
DDX11, PPIF, VWA8, EXOSC4, WLS, WNT5A, CDH5, VIM, CD74, SLURP1, TAL1, DSC1, NCAM1, FMO1, MAGEA12, FMO2, CXCL11, DCT, EREG, SARS1, BST2, MSN, IL32, ORC1

Decreased expression (249):
GAPDH MAP7 KRT19 PERP SYT1 SERPINF1 TPSAB1 USP7 TIMM22 AKR1C2 CD9 AKR1C1 CASP2 IPO13 GLUL COMP AKR1C3 RAMP1 HOXC6 TXNIP BTG1 MGP ATP8B1 ANXA4 AEBP1
ENC1 KDM5D S100A10 BRD2 CTSZ COL6A3 SFRP4 CD99 SIRT3 CP TIMP3 KRAS ZNF721 SDC2 AGR2 GUSBP3 APOD ACTA2 CEMIP TOX3 TSPAN1 STK26 EIF1AY CEL CEACAM5
IGFBP6 YBX3 S100A8 TAGLN AMACR INHBA HOXC10 NUTF2 DUSP1 ABHD2 SLC35D1 DKK1 PLA2G2A PTK2B CYBA NUSAP1 ENPP1 GRK2 CLEC3B HTRA1 SPINK1 STEAP1 IFI6 DDX3Y CERT1
LEFTY1 LITAF POLR2D ELN HSPA8 NUPR1 ZNF160 HEBP2 TLE5 IRAG2 GADD45A CRYM AKIRIN1 RPS4Y1 ASS1 MYH11 KRT18 ADM SLC27A2 LAMB1 FXYD2 COL2A1 FGFR3 CST1 STK39
CEACAM6 CUX1 AOC1 AGAP1 AP3S1 CKS2 ING3 HSPA1A BPIFA1 SCAF11 POLR2J APOA2 ASPN CGA EPS8 SELENOP DKFZP586I1420 SLC38A1 ADCY1 HAUS2 THBS2 ZNF652 CTSK POLR2J2 S100A9
IGFBP1 SLC44A4 SKP2 IFITM2 NOTCH2NLA CCN2 DEF8 NUDT11 PRR11 SLC3A1 AK1 CLDN3 ATP6V1F NEAT1 SV2B PPP3R1 ATP2B2 ZNF124 CDK2AP1 LYN ANKRD36 HP AKAP7 TSPO FBXW12
SYNE3 IGFBP2 LDHA EIF2S3 ALDH1A1 OSR2 HSPB8 TRAPPC6A CST3 CD52 ANGPT1 S100A11 TPPP3 PRKCZ OLFM1 PCOLCE VIL1 HS3ST2 TYMS HMGB3 ZNF665 EXPH5 DSP SCGB2A1 NDRG1
GPNMB CCNA2 WASL BUD23 FST NKX3-1 NBPF10 GTF2H3 PHACTR2 PPP1CA ZNF611 CCDC69 FBLN1 SERINC5 COL10A1 MUC2 TGFBI MB CAMKK2 NOTCH1 TMSB15A DIP2A RAB14 NDUFV2 ABHD3
C4BPA SLC17A7 SERPIND1 VSNL1 TCF4 TMEM41B SPATA20 HMGN3 GSE1 FN1 PCCA SAT1 MXD4 ZBTB38 CPSF4 IGFBP5 AHSG CASP6 PSD3 DAPK1 DNMT3A PCLAF PIGR NFAT5 HNRNPL
TNFAIP6 CYB5A CTNNB1 ADGRG2 CYP1B1 IFT20 TGIF1 ACAN XYLT1 CPA3 IFITM3 UFD1 ZNF165 COL1A1 GLRX CLDN4 TIMP1 CHIC2 RWDD1 ITGBL1 EPCAM SSBP1 CCNG2 GPRC5A

Link: https://ncbi.nlm.nih.gov/gene/81793
